Organism: Homo sapiens
Source: DSigDB
Evidence: expression signature from Connectivity Map microarrays

Up in HL60 cells (3):
- CTSZ (cathepsin Z)
- TAF15 (TATA-box binding protein associated factor 15)
- COG5 (component of oligomeric golgi complex 5)

Compound: trimethoprim
